Organism: Homo sapiens
Source: Harmonizome dataset Tahoe Therapeutics Tahoe 100M Perturbation Atlas
Set type: drug perturbation
Association: gene-drug perturbation associations by differential expression of gene following drug perturbation
Measurement: gene expression by RNA-seq

Increased expression (100):
SIPA1L1, NHS, FAM20C, MYC, PITPNC1, ABTB2, SMAD3, CD44, HIVEP2, GLCCI1, MYH9, MT2A, NAV2, INTS6, NAV1, AADAC, MYO10, GFPT2, PRELID2, ZSWIM6, DCBLD2, NTN4, HMGA2, PALM2AKAP2, IMMP2L,
MAP4K4, RAD51B, SEPTIN9, IFI44L, SP100, KCNMA1, EXT1, TGFB1, DSCAM, ARHGAP5, ABL2, MAD1L1, HIVEP3, RALY, DST, HDAC4, PARP14, LHFPL2, AHNAK, FLRT2, EGFR, PMEPA1, BACE2, LRMDA, RFFL,
KIAA1217, LOXL2, TFPI, SVIL, OS9, STAT1, SAMD4A, RASAL2, MAGI2, CDH13, EFNA5, AVIL, MACF1, TNNC1, ALCAM, EIF3B, VCL, CACNA2D3, EXOC4, TGM2, SMYD3, ITPR2, RPL11, NABP1, RNF144A,
SPSB1, GAREM1, HNRNPA2B1, EPC2, LAMC1, IFI6, SLC4A7, CTBP2, HNRNPA1, GALNT1, BBS9, GOLGA3, LARP4B, SYT1, DLGAP4, GATAD2A, WLS, TBC1D8, ADAMTS14, DDX5, MICALL2, ECE1, CAMK2D, MED13, HDLBP

Decreased expression (100):
- NAMPT (nicotinamide phosphoribosyltransferase)
- IGFBP3 (insulin like growth factor binding protein 3)
- PDE4D (phosphodiesterase 4D)
- CXCL8 (C-X-C motif chemokine ligand 8)
- FN1 (fibronectin 1)
- MEF2A (myocyte enhancer factor 2A)
- FAM13A (family with sequence similarity 13 member A)
- ABCA1 (ATP binding cassette subfamily A member 1)
- GOLGA4 (golgin A4)
- KDM2A (lysine demethylase 2A)
- RBPJ (recombination signal binding protein for immunoglobulin kappa J region)
- FTH1 (ferritin heavy chain 1)
- USP34 (ubiquitin specific peptidase 34)
- CD55 (CD55 molecule (Cromer blood group))
- P4HB (prolyl 4-hydroxylase subunit beta)
- ESYT2 (extended synaptotagmin 2)
- SERPINE2 (serpin family E member 2)
- GRB10 (growth factor receptor bound protein 10)
- ERO1A (endoplasmic reticulum oxidoreductase 1 alpha)
- ZMYND8 (zinc finger MYND-type containing 8)
- RICTOR (RPTOR independent companion of MTOR complex 2)
- SERPINE1 (serpin family E member 1)
- UBR5 (ubiquitin protein ligase E3 component n-recognin 5)
- UBA6 (ubiquitin like modifier activating enzyme 6)
- RUNX2 (RUNX family transcription factor 2)
- DPYD (dihydropyrimidine dehydrogenase)
- OSMR (oncostatin M receptor)
- LMAN1 (lectin, mannose binding 1)
- APBB2 (amyloid beta precursor protein binding family B member 2)
- PCBP2 (poly(rC) binding protein 2)
- SCD (stearoyl-CoA desaturase)
- RAI14 (retinoic acid induced 14)
- PTGS2 (prostaglandin-endoperoxide synthase 2)
- NGLY1 (N-glycanase 1)
- KMT2C (lysine methyltransferase 2C)
- LRRFIP1 (LRR binding FLII interacting protein 1)
- ANKRD28 (ankyrin repeat domain 28)
- HSP90B1 (heat shock protein 90 beta family member 1)
- KMT2E (lysine methyltransferase 2E (inactive))
- SOD2 (superoxide dismutase 2)
- CNOT2 (CCR4-NOT transcription complex subunit 2)
- PDIA3 (protein disulfide isomerase family A member 3)
- ATP13A3 (ATPase 13A3)
- NPC1 (NPC intracellular cholesterol transporter 1)
- ZNF292 (zinc finger protein 292)
- OXSR1 (oxidative stress responsive kinase 1)
- TFPI2 (tissue factor pathway inhibitor 2)
- FTL (ferritin light chain)
- P4HA1 (prolyl 4-hydroxylase subunit alpha 1)
- BHLHE40 (basic helix-loop-helix family member e40)
- KTN1 (kinectin 1)
- ZFP36L1 (ZFP36 like 1 zinc finger CCCH-type)
- MRPS6 (mitochondrial ribosomal protein S6)
- CSGALNACT1 (chondroitin sulfate N-acetylgalactosaminyltransferase 1)
- VIM (vimentin)
- ITGAV (integrin subunit alpha V)
- SEC24A (SEC24 homolog A, COPII component)
- PIAS2 (protein inhibitor of activated STAT 2)
- AKAP13 (A-kinase anchoring protein 13)
- MAP3K2 (mitogen-activated protein kinase kinase kinase 2)
- RIOK3 (RIO kinase 3)
- TTC3 (tetratricopeptide repeat domain 3)
- PSD3 (pleckstrin and Sec7 domain containing 3)
- PTPN12 (protein tyrosine phosphatase non-receptor type 12)
- ELL2 (elongation factor for RNA polymerase II 2)
- RAB27B (RAB27B, member RAS oncogene family)
- CDCP1 (CUB domain containing protein 1)
- HSP90AB1 (heat shock protein 90 alpha family class B member 1)
- USP3 (ubiquitin specific peptidase 3)
- RBM39 (RNA binding motif protein 39)
- BTG1 (BTG anti-proliferation factor 1)
- PARP8 (poly(ADP-ribose) polymerase family member 8)
- MINDY2 (MINDY lysine 48 deubiquitinase 2)
- RPS6KA3 (ribosomal protein S6 kinase A3)
- DPYSL3 (dihydropyrimidinase like 3)
- ZEB2 (zinc finger E-box binding homeobox 2)
- TMEM165 (transmembrane protein 165)
- MECOM (MDS1 and EVI1 complex locus)
- TRIO (trio Rho guanine nucleotide exchange factor)
- LRRC8C (leucine rich repeat containing 8 VRAC subunit C)
- SETD5 (SET domain containing 5)
- WDR45B (WD repeat domain 45B)
- SEC31A (SEC31 homolog A, COPII component)
- ITPR1 (inositol 1,4,5-trisphosphate receptor type 1)
- DNER (delta/notch like EGF repeat containing)
- ADAMTS6 (ADAM metallopeptidase with thrombospondin type 1 motif 6)
- RAB1A (RAB1A, member RAS oncogene family)
- ITGB3 (integrin subunit beta 3)
- SPAG9 (sperm associated antigen 9)
- NPEPPS (aminopeptidase puromycin sensitive)
- TSPAN5 (tetraspanin 5)
- SRP54 (signal recognition particle 54)
- TMTC1 (transmembrane O-mannosyltransferase targeting cadherins 1)
- PAG1 (phosphoprotein membrane anchor with glycosphingolipid microdomains 1)
- FUT8 (fucosyltransferase 8)
- MTSS1 (MTSS I-BAR domain containing 1)
- ABCA6 (ATP binding cassette subfamily A member 6)
- MAP1B (microtubule associated protein 1B)
- SNX9 (sorting nexin 9)
- PTPRR (protein tyrosine phosphatase receptor type R)

Set: Anethole trithione_NCI-H1792
Anethole trithione perturbation in NCI-H1792 cell line (Tahoe Therapeutics)
